SF3A2
Homo sapiens, Harmonizome dataset CM4AI KOLF21J CRISPRi Gene Perturbation Atlas

splicing factor 3a, subunit 2, 66kDa. This gene encodes subunit 2 of the splicing factor 3a protein complex. The splicing factor 3a heterotrimer includes subunits 1, 2 and 3 and is necessary for the in vitro conversion of 15S U2 snRNP into an active 17S particle that performs pre-mRNA splicing. Subunit 2 interacts with subunit 1 through its amino-terminus while the single zinc finger domain of subunit 2 plays a role in its binding to the 15S U2 snRNP. Subunit 2 may also function independently of its RNA splicing function as a microtubule-binding protein. [provided by RefSeq, Jul 2008] (NCBI Entrez Gene Database, 8175)

Set type: gene perturbation
Association: gene-gene perturbation associations by differential expression of gene A following perturbation of gene B
Measurement: gene expression by RNA-seq

Increased expression (466):
WDTC1, SMIM12, LRRC9, SENP8, SP110, PHC2, RAB26, RAB23, ERLIN2, GCN1, MOB2, SALL4, FCGRT, LSM11, NPL, LASP1, BAG2, RNF121, MYC, ALG9, ZBED1, POLR3C, PRR3, TRAPPC10, GEMIN6,
RAMAC, LRRC4B, BLACAT1, CTIF, FAM151B, ZNF708, PRKAR2A, KDM5C, LMBR1L, SHC3, ATP6V1D, GTPBP8, AHR, KLHL9, CHST1, RTL6, INTS14, DMAP1, BOLA2B, ZNF468, PNMA1, LAMC3, BCS1L, CRYM, DNAJC4,
BICC1, MICALL1, KHNYN, LIX1L, CYB561D1, PLXDC1, SEMA6D, ZNF202, PLAUR, DNER, RBM10, LOC102723564, MED25, ARHGEF5, MIER3, SLC46A1, WTIP, ZER1, LYPD6B, SPINK1, PTX3, SMOC1, VANGL2, ZMAT5, USP20,
NME8, MSS51, SLC37A4, ROGDI, NUDT17, STX5, SGTB, PDE4DIP, MX1, AOX1, TDRKH, KAT5, PPP1R7, PRDM15, VEGFA, PLA2G10, ZNF764, ZNF804A, NPDC1, ABCA5, SPATA6L, SDK2, TUBG2, CLCN4, ZNF552,
TNFRSF8, SLC2A11, ASB18, HAS3, CHGA, NOL6, NUDT6, ARHGAP39, CACNA1E, TES, TUBB4A, SHC2, ZNF710, OLFM3, TRA2A, RGL1, ASMT, HENMT1, ZNF189, LYNX1, WLS, LRRC2, SNX4, RSPO2, IFT172,
OSTN, ASPNAT, STX1B, DPP3, HEYL, DUSP7, DUSP2, GLP1R, LDB1, CAPN9, MAN1C1, MAN2C1, CEACAM1, C20orf203, TBC1D9, INSIG2, PAF1, ZNF440, ZNF442, THBS1, XKR5, PPP2R2D, NBPF15, HIP1R, BATF3,
OPRM1, BORCS6, NEXMIF, DNAI3, CFAP91, LRMDA, H4C13, CCDC200, SELENOV, H4C5, H3C6, MARCHF4, H2BC4, TMEM266, CPLANE2, BORCS7, PIP4P1, CARMIL2, WASHC2A, CIAO3, KMT5C, MINDY4, ATP23, CYBC1, CFAP119,
CALHM6, TMT1A, FRMD3, FAM43A, SPDYE18, CD40, KCNG2, MEOX2, LDHAL6A, GRB7, POLR2D, KCNAB1, GPATCH1, RANBP6, SERTAD4, ZBTB17, SPDYE3, CPNE7, SPSB3, HDX, ZNF433, OR1F1, PTPRO, ARL5C, C5orf58,
COX6B2, IRF6, C1QTNF2, C1QTNF4, RING1, NPIPB6, BRMS1, FOXK1, TMEM117, BEST1, METTL8, PYROXD2, ANKRD13D, CDKL4, PCMTD1, STARD8, TEX9, CREB3L4, OSCP1, RASAL1, ZNF512B, GLIPR1L1, RNF103, RECQL5, NUCB1,
STPG1, SAMD14, SAMD13, POU2F3, COL9A3, PROS1, KIF7, CXCR4, EVA1C, BTNL9, GRK5, ADGRA2, DAPK2, MXI1, HSPA14, HSPA1A, TIGD5, TIGD7, KBTBD8, CDHR2, ANKRD54, ZNF786, CNKSR1, AGAP5, SV2B,
ACSF3, TMEM37, PWWP2B, CCDC157, PCED1A, GAL3ST4, ARG1, ACBD7, FHAD1, EFHC2, VILL, NFKBID, STRA6, SYN1, DKKL1, ZNF701, DENND4B, CUEDC1, MECOM, FIGNL2, SKAP2, PTH2R, SPTY2D1, ZDHHC22, IGSF9,
ZNF142, ZC3HC1, RASGRP4, CCDC186, XK, TCTA, IL15, TEKT3, ZNF841, RHBDL3, AARD, PCDHA10, PTDSS2, FBXO48, LRRK2, EMILIN3, MUCL1, FCHO1, TAC4, GOLGA6C, ZNF628, TICRR, TBC1D10A, TLL1, CYP3A5,
TSR3, TAC3, SCRN1, SCRN3, PCDHGA6, PREB, IRGM, SLC29A3, AFAP1L1, DCTN5, SLC47A2, CNTNAP1, MCAM, IL13RA1, ZNF319, GRIP2, KCTD2, KCTD7, USPL1, CPEB4, DDX56, CLN5, DTNBP1, PMS2, VPS37B,
INPP5E, RIN3, SPATA17, GMIP, ADRA1A, ENHO, SPATA12, AMDHD2, ACACB, HLA-DMB, KLHL29, PRCD, TMEM184C, DLGAP3, ZNF112, SNAI1, PVALB, PSRC1, CFD, ST8SIA5, RHOH, PDK3, GIT2, GDAP1L1, PSEN2,
ZFP36, PCSK4, SNX16, COBLL1, COL14A1, IQSEC2, ZNF569, NKIRAS1, MGAT5B, ZNF658, CDC50B, RAPGEF3, ZNF382, TBC1D25, PMEPA1, ZNF672, KCTD19, PTPN3, GOLT1A, C16orf46, TRIM6, SPATA33, DTWD2, NFS1, ACAD11,
FUT4, COL5A1, TRPM6, CACNA2D2, C10orf95, PIK3R1, ITPKB, KCNJ12, TSPAN11, PUS3, AGPAT3, STARD9, APCDD1L, ZNF416, USP28, MED4, GDAP2, SMC4, ZNF215, SPATS2, PDS5A, CEP170, PRRC2B, SOX11, CSNK1G2,
LMTK2, ETV5, RNF145, SPTLC1, CAMLG, TDP1, MYO5A, AACS, CNOT12, EXOSC2, SLC7A5, FRYL, TSC1, SLC25A51, PDXP, ZNF746, GOLT1B, PABIR2, DCC, SLC25A22, ECRG4, HLA-DRB1, LPAR1, DYRK3, DHRSX,
ZNF623, TAB1, MVB12A, TPCN1, TLL2, TBC1D12, KIF9, CC2D2A, RPF2, NID2, ZNF408, NLGN2, CA2, PPP1R26, BOLL, SLC22A15, MVD, POMGNT2, BMPER, TP53RK, VPS51, FSD1L, UMPS, PINX1, PROM1,
VPS13D, ENTREP2, SLC30A5, EDNRB, SEZ6L2, ZNF839, DENND6A, CENPE, ZNF235, SLC25A36, ADD2, LARP1B, PKD2, MAZ, SFSWAP, NRG3

Decreased expression (279):
GOLPH3L, OSBPL8, RAP1A, YTHDC2, STXBP3, ELOVL5, MZT1, BLTP3B, GID8, TRNT1, TBC1D22B, MAGED1, TAF1D, TM2D1, GAPVD1, BTRC, FRY, MIX23, UBAP2, TMEM160, SMIM26, PELP1, ID1, FEZ2, TIMP1,
SDF2L1, MGME1, TMX1, UBAP2L, NDUFA6, CKLF, DCUN1D2, ZNF91, SH3YL1, CCND1, VPS4B, PCLO, FILIP1L, MSH3, MAPRE2, ZNF765, HPS4, NONO, TIMP3, NVL, ANKRD46, AGTRAP, C6orf120, ECE1, GGCT,
CHD7, CYBA, EYA1, SPIRE1, HIVEP3, TSPAN3, PPIE, FARP2, ZNF519, MTX2, USP53, WRNIP1, SAT1, MCF2L2, UIMC1, OPCML, PPIF, DHCR7, POLD3, ANKRD34B, MITD1, ORC1, PCNX4, DBF4, TRAPPC3,
RBBP5, TUSC2, CIRSR, POLR2J3, TMED8, DPM3, HELZ, CRIPT, VPS53, COPS3, TP53I11, NUP54, ATXN10, EGFL7, CISD2, PPARGC1B, ZC3H7A, FAM184A, B3GNT2, DGKD, EMC2, PON2, PLEKHM3, SLC16A2, PMF1,
GINM1, TRIQK, DNTTIP1, ARSK, PEX39, LACTB2, CSDE1, ZNF620, KLF7, RCOR2, ZNRD2, GATAD2B, MZT2A, CCNDBP1, NBN, TMEM168, SAP30, PPFIA4, DVL1, CDK2AP2, ZNF574, HAPLN3, DCP2, SWAP70, TRAF2,
PCF11, PQBP1, NFE2L2, RP2, FAM32A, PATJ, CEP68, PHRF1, SBDS, QTRT2, SMC6, USP24, ZNF90, TMCC1, FLII, FER, EIF3I, KIF23, LAGE3, TRIAP1, MLH3, ARMC1, C4orf46, SLCO3A1, ZRANB1,
CARD19, RAB3GAP2, NOVA1, ALDH3A2, MAP2K2, RAB18, FIBP, KALRN, MTMR12, TPP2, PTPN21, WDR83, PLGRKT, USB1, HMCN1, ITFG2, ZIC5, BRD8, RFX2, H2AC6, REXO4, CNPY3, KLHL3, ZNRF2, KIAA1549L,
E2F4, BTN2A2, PINK1, SLC29A2, YTHDF1, ZNG1E, SPRYD4, STOM, ZNF682, METTL25B, NUP62, SF3A1, NLE1, ISYNA1, SETDB1, SLC38A7, ZNF493, NRCAM, RTL4, INTS6L, TMEM267, IRF3, ANKZF1, FN1, TIAM2,
TSFM, PCCB, CEP295, TKFC, EMC8, SDC4, MATK, NMNAT1, IFNGR2, NPRL3, PSENEN, RHPN2, CCZ1B, GPCPD1, CDC40, RABL2B, NBPF12, DDX41, NUP42, LRGUK, CAMK4, AXL, MALL, CLP1, LRRC49,
B4GALT2, MTG2, HARS2, MAPK8IP3, IKBKB, OGFOD3, DAZL, BYSL, MAP3K20, FAM234B, MEGF6, ACOX1, ORC2, ANTKMT, KIRREL1, NCAPD3, FBL, RNF20, METTL17, RASGRF2, ZFC3H1, DTWD1, NSUN5, DHRS4L2, CTBP2,
RUSC2, OSGEPL1, FKBP11, EPHB2, BCAT1, TRIM65, OSBPL11, FDX1, ZBTB43, ZNF43, KLKB1, OIP5, STX2, NHERF1, HAX1, DNAJB14, NAA25, BEX2, ICE1, TRIM5, DIS3, UQCRB, IARS2, GAB1, TOMM70,
GNG10, TXNL1, COTL1, GJC1
